Gene list: Corynanthine
Species: Homo sapiens
Database: Enrichr library LINCS L1000 Chem Pert Consensus Sigs
Set type: genes differentially expressed after treatment with a drug or compound
Resource: https://maayanlab.cloud/sigcom-lincs/#/Download

Up-regulated or higher (249):
ENOPH1, EDNRB, G0S2, KRT23, HHEX, SYNM, CAAP1, SGK1, PPP2R5E, CD36, SLF2, ZBTB1, FABP5, GIMAP4, MAB21L2, PIP, SNAI2, HLA-DQA1, RREB1, CCL4, TFAP2A, RRP12, SHQ1, PPP2R3A, POLE3,
ADGRL4, COTL1, SAMSN1, NUDT4, DOCK9, ACTG2, GALNT6, KDR, TFPI2, KRR1, REG1B, FRMD4B, TCTA, AQP3, ERG, LIMCH1, CCNB1, CD14, SORBS2, ZMYM4, QPCT, LMNB1, RAB8A, HBEGF, BMP7,
TBC1D9, TRIAP1, DACH1, CXCL14, SMAD1, GUCY1A1, PODXL, ITGA6, ZWINT, IFIT1, NRN1, DUT, CUL4A, OSBPL10, PLEK, PROM1, CP, CKAP4, MAIP1, CD83, PDGFD, CALML5, CUTA, IFI44, TTN,
ZCCHC2, TXNDC9, SLC4A4, APOBEC3A, MRPL9, LTF, CNOT7, MRPS2, LEF1, RASGRP3, TGFBI, CADM1, ACSL5, USP6NL, ACTC1, C1QA, PLN, LCN2, AIM2, HMG20B, RELN, ITGAM, TGM2, SRGN, LXN,
GZMA, FRZB, NR4A2, UBE3B, PLK2, KRT10, FGL2, PSMD5, RBM34, PDLIM3, TM4SF1, CYBB, MB, NXN, PON2, ROBO1, RRS1, ITGB2, PDLIM4, LMO2, ANGPT2, EPHB2, ADGRF5, EPHB4, FABP7,
TSPAN12, IGFBP4, RANBP6, CD93, THAP11, S100A8, SLC39A8, TMPO, CXCL9, ITPRID2, ZIC1, FCN1, PDE4B, HBD, MINPP1, LSM5, RPS4Y1, ESRRG, GOLM1, PDIA3, REG1A, SPRY2, CXCL11, GNAS, CRABP2,
OIP5, JCHAIN, SOX11, PLK1, GBP1, MMP10, NES, ADAMDEC1, UTP3, WIPF1, LSM8, CTSG, MARCKS, USP7, KANK1, EPHA2, RASIP1, TACC3, ADA2, PATZ1, RPIA, GAR1, FNDC3B, MYRIP, TIMCC,
ADRB2, NGRN, ANP32B, PACSIN3, LYPD1, PRPF4, TMEM47, FZD10, UCP2, HMGA1, VOPP1, LRRC8D, NR2F1, EPYC, F12, DNAJC7, CST1, HSPA2, FABP4, CRABP1, PLBD1, MARCKSL1, MNDA, DYSF, CX3CR1,
SUV39H1, TEK, RHOBTB3, GNG11, EFNB2, MCAM, ANOS1, TRIM14, LYZ, ZEB1, CHRNA1, TPD52, TSLIG3A, POSTN, PLGRKT, CITED2, GATM, MRPL12, LIPT1, CD40, TIMM9, IFRD2, HNRNPH3, SERTAD2, MID1,
BMP4, GGH, UGT2B28, INHBB, AVEN, TMEM45A, NETO2, TYROBP, ABCE1, PALMD, GIMAP6, CHD7, CSF2RB, C1QB, RBP1, CDC42EP3, SERPINI1, CDH5, JMJD6, REG3A, AIMP1, LIPG, BAG1, NUSAP1

Down-regulated or lower (245):
AAMDC, ABCC3, ABHD11, ACSL3, ADAP1, ADCY1, ADD3, ADIPOR2, AEBP1, AFP, AGR2, AHSG, AKR1B10, AKR1C1, AKR1C2, AKR1C3, AKR7A2, ALDH3A2, AP1G2, APOA1, APOBEC3C, APOD, AREG, ASCL1, ASL,
ATF3, ATP6V1D, ATP6V1F, BAALC, BBOX1, BEX1, BLNK, BTG2, C7, CALCOCO2, CBLB, CCL20, CCN5, CCNB1IP1, CD9, CDC25B, CDH1, CDK5RAP3, CDKN1A, CDS1, CEP170B, CES1, CHMP4A, CHRDL1, CIT,
CKB, CLDND1, CLEC11A, CLEC2D, CLIP3, COCH, COL4A6, COMP, CORO1C, COX4I1, COX6B1, CPM, CRIP1, CRLF1, CSNK2A1, CST3, CTSE, CXCL3, CYCS, DAPK1, DDIT3, DDIT4, DEFB1, DEPP1, DHRS2,
DMAC2L, DNTT, DPYSL2, DPYSL3, DSE, DSTN, DTX4, ELF3, ENPP2, EPCAM, EPS8, ETNK1, EZR, F13A1, FBN1, FBXO11, FGF9, FLRT3, FOXG1, FXYD2, FXYD3, GAB2, GABBR1, GAS6, GATA6,
GDI1, GEM, GK, GLG1, GLUL, GPI, GPX3, GREB1, GSTA1, GSTM3, GSTP1, HEATR1, HERPUD1, HMGCS1, HPGD, HSD17B11, HSP90B1, IFT122, IL1A, INSIG1, INSL3, ISYNA1, ITM2C, ITPA, KCNJ15,
KDM3A, KLK5, KRT19, LAMA2, LAMP5, LGALS3, LGALS4, LMO4, LRP1, LUC7L3, LZTS3, MAGEB2, MAGED1, MAGED2, MAN1A1, MAVS, ME1, ME3, MGST3, MICA, MMP11, MSLN, MSMB, MT1E, MT1M,
MT1X, NDRG1, NHERF1, NKX2-1, NOP53, NPC2, NPDC1, NPIPA1, NPY1R, NQO1, NR0B1, NT5DC2, OAZ1, OFD1, OGA, OPHN1, PAK1, PCK1, PDGFRB, PELI2, PENK, PGGHG, PIN1, PKD1, PNKP,
PRSS12, PWP1, PYGB, RAB40B, RBP4, REC8, RETREG1, RNF24, RPS5, RPS6KA1, SAT1, SCGB1A1, SCN3A, SDC4, SELENOP, SELENOW, SERPINA3, SERPINA5, SERPINE2, SFRP1, SFTPB, SINHCAF, SIRT3, SLC12A7, SLC1A1,
SLC25A5, SLC27A2, SLC2A3, SLC67A1, SNRPB, SPAG9, SPARC, SPINK1, SPINT2, SRC, SSR4, STAR, STC2, STK38L, STX3, SULT1A1, SULT1C2, SYT1, TFF1, TGFBR3, THBS2, TNFAIP6, TRIM38, TSC22D1, TSC22D3,
TSPYL2, TST, TUBA1A, TUBB6, TYK2, UBL5, UCHL1, UCKL1, UQCR11, VCL, VNN1, VPREB1, VPS16, VPS35, VRK3, WASHC4, WDTC1, ZDHHC11, ZNF226, ZNF337
